Osimertinib (mesylate)_HCT15
Homo sapiens, Harmonizome dataset Tahoe Therapeutics Tahoe 100M Perturbation Atlas

Osimertinib (mesylate) perturbation in HCT15 cell line (Tahoe Therapeutics)

Set type: drug perturbation
Association: gene-drug perturbation associations by differential expression of gene following drug perturbation
Measurement: gene expression by RNA-seq

Increased expression (100):
- HSP90B1 (heat shock protein 90 beta family member 1)
- HSPA5 (heat shock protein family A (Hsp70) member 5)
- DSCAM (DS cell adhesion molecule)
- GOLGA4 (golgin A4)
- P4HB (prolyl 4-hydroxylase subunit beta)
- CANX (calnexin)
- EEF2 (eukaryotic translation elongation factor 2)
- PRELID2 (PRELI domain containing 2)
- MYH9 (myosin heavy chain 9)
- NPM1 (nucleophosmin 1)
- ERO1A (endoplasmic reticulum oxidoreductase 1 alpha)
- OGA (O-GlcNAcase)
- P4HA1 (prolyl 4-hydroxylase subunit alpha 1)
- PCBP2 (poly(rC) binding protein 2)
- ERRFI1 (ERBB receptor feedback inhibitor 1)
- TMTC2 (transmembrane O-mannosyltransferase targeting cadherins 2)
- TMF1 (TATA element modulatory factor 1)
- AHNAK (AHNAK nucleoprotein)
- ZNF638 (zinc finger protein 638)
- PLOD2 (procollagen-lysine,2-oxoglutarate 5-dioxygenase 2)
- CTNND1 (catenin delta 1)
- HELZ (helicase with zinc finger)
- ZNF292 (zinc finger protein 292)
- RBM39 (RNA binding motif protein 39)
- COPB1 (coat protein complex I subunit beta 1)
- KDM3A (lysine demethylase 3A)
- TNKS (tankyrase)
- GARS1 (glycyl-tRNA synthetase 1)
- YEATS2 (YEATS domain containing 2)
- NUP58 (nucleoporin 58)
- FTH1 (ferritin heavy chain 1)
- EIF1 (eukaryotic translation initiation factor 1)
- RNMT (RNA guanine-7 methyltransferase)
- DDIT4 (DNA damage inducible transcript 4)
- KDM2A (lysine demethylase 2A)
- PNISR (PNN interacting serine and arginine rich protein)
- LUC7L3 (LUC7 like 3 pre-mRNA splicing factor)
- RBPJ (recombination signal binding protein for immunoglobulin kappa J region)
- SLC7A11 (solute carrier family 7 member 11)
- MATR3 (matrin 3)
- AKAP9 (A-kinase anchoring protein 9)
- PJA2 (praja ring finger ubiquitin ligase 2)
- GOLGA2 (golgin A2)
- ARF4 (ARF GTPase 4)
- SUCO (SUN domain containing ossification factor)
- ASNS (asparagine synthetase (glutamine-hydrolyzing))
- PRRC2C (proline rich coiled-coil 2C)
- GBE1 (1,4-alpha-glucan branching enzyme 1)
- TMEM41B (transmembrane protein 41B)
- FDPS (farnesyl diphosphate synthase)
- SRP54 (signal recognition particle 54)
- ZNF654 (zinc finger protein 654)
- PGK1 (phosphoglycerate kinase 1)
- PRKRIP1 (PRKR interacting protein 1)
- COPA (coat protein complex I subunit alpha)
- ZC3H11A (zinc finger CCCH-type containing 11A)
- GFPT1 (glutamine--fructose-6-phosphate transaminase 1)
- EPRS1 (glutamyl-prolyl-tRNA synthetase 1)
- EIF4B (eukaryotic translation initiation factor 4B)
- MINDY2 (MINDY lysine 48 deubiquitinase 2)
- LMAN1 (lectin, mannose binding 1)
- FHIP1A (FHF complex subunit HOOK interacting protein 1A)
- RIOK3 (RIO kinase 3)
- TM9SF3 (transmembrane 9 superfamily member 3)
- HSPA9 (heat shock protein family A (Hsp70) member 9)
- BRWD3 (bromodomain and WD repeat domain containing 3)
- TTC3 (tetratricopeptide repeat domain 3)
- WSB1 (WD repeat and SOCS box containing 1)
- ZFC3H1 (zinc finger C3H1-type containing)
- KMT2C (lysine methyltransferase 2C)
- CSDE1 (cold shock domain containing E1)
- YTHDC1 (YTH N6-methyladenosine RNA binding protein C1)
- RLF (RLF zinc finger)
- TPR (translocated promoter region, nuclear basket protein)
- BNIP3L (BCL2 interacting protein 3 like)
- UBA6 (ubiquitin like modifier activating enzyme 6)
- ANKRD12 (ankyrin repeat domain 12)
- SEC31A (SEC31 homolog A, COPII component)
- PCM1 (pericentriolar material 1)
- SPAG9 (sperm associated antigen 9)
- PPP2R2A (protein phosphatase 2 regulatory subunit Balpha)
- TXNRD1 (thioredoxin reductase 1)
- CDK19 (cyclin dependent kinase 19)
- CNOT2 (CCR4-NOT transcription complex subunit 2)
- MSMO1 (methylsterol monooxygenase 1)
- USP37 (ubiquitin specific peptidase 37)
- PPP1CB (protein phosphatase 1 catalytic subunit beta)
- PIK3C2A (phosphatidylinositol-4-phosphate 3-kinase catalytic subunit type 2 alpha)
- SF3B2 (splicing factor 3b subunit 2)
- WDR26 (WD repeat domain 26)
- INSIG2 (insulin induced gene 2)
- SON (SON DNA and RNA binding protein)
- RNF24 (ring finger protein 24)
- NAMPT (nicotinamide phosphoribosyltransferase)
- ARL5B (ARF like GTPase 5B)
- SMG1 (SMG1 nonsense mediated mRNA decay associated PI3K related kinase)
- PLAUR (plasminogen activator, urokinase receptor)
- WDR45B (WD repeat domain 45B)
- UBR5 (ubiquitin protein ligase E3 component n-recognin 5)
- GOLGB1 (golgin B1)

Decreased expression (100):
HSP90AA1 PTMA FAT1 GAPDH TMSB10 NDRG1 POTEF TPT1 PKM RPS6 EGR1 ACTG1 TUBA1B RPS8 INTS6 RPL35A EGFR WWOX RPS13 RPS25 PABPC1 HMGA1 HMGA2 CCND1 PHLDA1
RPLP1 FHIT RPL31 RPLP2 RPL37A RPS23 LRRC23 NFAT5 RPS15 RPS10 RPL19 DCBLD2 S100A10 CADPS RPL34 GMDS ITGB4 SLC2A1 HMGB1 RPS29 RPS24 RPS11 SERINC5 MSI2 RPS17
HSPH1 MT2A CEMIP2 HLA-B RPL38 RPS19 FAF1 HLA-A PA2G4 MTHFD1L PFN1 HELLS ASPH RPL5 FUS RPL8 NOP56 LDHB ATP1B3 KRT8 RCC1 GNPDA1 RPL37 HNRNPA2B1 YWHAB
MORC4 TUBB CDCP1 DNAJB1 IMMP2L FRMD5 HSPD1 RPL9 RPS5 RPS21 EHBP1 CD55 SLCO1B3-SLCO1B7 SERBP1 LPP RPS27A S100A9 KPNB1 EIF4G3 KLHL29 PIK3R3 RPL28 IGFBP4 KRT18 DNAJA1
